# Down-regulated Genes In Corrected iPSCs Vs HD iPSCs GSE93767

Organism: Mus musculus
Source: Enrichr library HDSigDB Mouse 2021
Set type: gene signatures collected for Huntington's disease research
Resource: https://www.hdinhd.org/

Genes (159):
Abcc5 Adamts1 Adm Afg2a Ank2 Antxr1 Anxa2 Arhgap25 Arhgap40 Arl4a Asic4 Atp6v1c1 Baiap2 Bid Bmp4 Bmx Bri3bp Cbln4 Ccn1 Ccn2 Cep126 Cfap36 Chchd2 Chn2 Cideb
Cnn1 Cnot7 Creb5 Crybb2 Ctrl Ctsf Ctsg Cycs Cyp26a1 Ddi2 Degs1l Dip2a Dnajc12 Draxin Dynlrb1 Dytn Ecm1 Eif2ak1 Elk4 Emc1 Eml1 Enpp2 Erbb2 Erbb3 Eya4
Ezh2 Fgfr3 Folh1 Frat1 Frat2 Glipr1 Grwd1 Gtf3c4 H2ac4 Hdlbp Hesx1 Hhla1 Hmox1 Hus1b Id1 Ifna14 Ifrd1 Inf2 Ing3 Kcnn2 Ktn1 L3hypdh Lancl2 Lefty1 Lefty2
Lins1 Lrrc3 Lrrtm4 Ly6e Manf Map1b Mat2a Mbd3l2 Mcat Mgat4c Mia2 Mlkl Mtus1 Mvd Nagpa Ncdn Nectin3 Nfatc1 Nop16 Ogfod1 Pafah1b2 Pcdh7 Pcdhgb5 Pcsk5 Pdss1
Picalm Pigw Pitpnc1 Pkdcc Pkib Polr2l Ppan Ppp1r8 Ppp2r2b Pprc1 Prkar1a Prnd Ptbp2 Ranbp6 Rbm14 Rbm4 Rbm4b Rprm Rrm2 Rsu1 Safb2 Selenop Serpine1 Slc13a3 Slc30a6
Slc7a5 Sltm Smim10l1 Snhg7 Snord35b Sntb1 Socs7 Stmn4 Strn Syngap1 Tagln Tcta Tepsin Tex14 Tfdp2 Thbs1 Them6 Tmem185b Tmem201 Tmtc3 Tnik Toe1 Trmt61a Trmu Tspyl5
Uckl1 Utp14a Vdr Vps37b Wdr1 Zbtb2 Zfp36l2 Znhit2 Zscan5b

Study: GSE93767
